Organism: Homo sapiens
Source: Harmonizome dataset Tahoe Therapeutics Tahoe 100M Perturbation Atlas
Set type: drug perturbation
Association: gene-drug perturbation associations by differential expression of gene following drug perturbation
Measurement: gene expression by RNA-seq

Increased expression (100):
IMMP2L, TMSB10, ZNF292, H1-0, GPC3, ARL6IP1, PCLO, TOP2A, RPL11, PDGFC, SRRM2, GARS1, PABPC1, AHNAK, DMD, CENPF, GAPDH, FKBP5, EEF1A1, ENAH, UTRN, ARHGAP15, FXR1, LAMC1, PDS5A,
ANLN, CXADR, SUPT5H, AKAP13, KDM3A, TRAPPC9, NSD3, FOXO1, LRBA, CKAP5, FLNB, EIF4G2, FLNA, PROS1, RAD21, EIF1, RPL37A, NPAS3, PHF3, H1-4, VIM, RNASE1, CSDE1, AHCTF1, CENPE,
STMN1, TRPS1, NEK7, IGF1R, ADGRV1, VPS13A, CDH10, ZFAND6, RFPL4B, TOX, GAB2, FIGN, ZMYND8, PRPF8, RPS16, IGF2R, KAT6A, KCNQ5, MAP7D1, NAMPT, PBX3, VCL, PTTG1IP, RTN4, METAP2,
PAWR, FOXG1, FBXL17, RYBP, SERF2, NPM1, PYGB, PAPOLA, HNRNPL, PRKDC, STX16, ZFAND3, PTBP1, SEMA3A, BPTF, HES7, UBAP2L, MKLN1, CABLES1, CTNNA1, ASH1L, RPL23, DDX42, PNRC1, MAP2K4

Decreased expression (100):
- CDH6 (cadherin 6)
- HSP90AB1 (heat shock protein 90 alpha family class B member 1)
- COL11A1 (collagen type XI alpha 1 chain)
- ITGAV (integrin subunit alpha V)
- CTNNA2 (catenin alpha 2)
- EMP1 (epithelial membrane protein 1)
- HSPD1 (heat shock protein family D (Hsp60) member 1)
- RAPGEF2 (Rap guanine nucleotide exchange factor 2)
- SLIT2 (slit guidance ligand 2)
- THBS1 (thrombospondin 1)
- COL3A1 (collagen type III alpha 1 chain)
- HSP90AA1 (heat shock protein 90 alpha family class A member 1)
- HNRNPC (heterogeneous nuclear ribonucleoprotein C)
- TMSB4X (thymosin beta 4 X-linked)
- BMPR1A (bone morphogenetic protein receptor type 1A)
- BACH2 (BACH transcriptional regulator 2)
- SPAG9 (sperm associated antigen 9)
- BRWD1 (bromodomain and WD repeat domain containing 1)
- ROBO1 (roundabout guidance receptor 1)
- ATP5F1B (ATP synthase F1 subunit beta)
- ZC3HAV1 (zinc finger CCCH-type containing, antiviral 1)
- MARCKS (myristoylated alanine rich protein kinase C substrate)
- PGAP1 (post-GPI attachment to proteins inositol deacylase 1)
- MRPS30 (mitochondrial ribosomal protein S30)
- COL1A2 (collagen type I alpha 2 chain)
- SERBP1 (SERPINE1 mRNA binding protein 1)
- RPLP0 (ribosomal protein lateral stalk subunit P0)
- STAG2 (STAG2 cohesin complex component)
- PEG10 (paternally expressed 10)
- RERE (arginine-glutamic acid dipeptide repeats)
- EZH2 (enhancer of zeste 2 polycomb repressive complex 2 subunit)
- DSCAM (DS cell adhesion molecule)
- ERBB4 (erb-b2 receptor tyrosine kinase 4)
- ITGB1 (integrin subunit beta 1)
- SOX2 (SRY-box transcription factor 2)
- NOP58 (NOP58 ribonucleoprotein)
- ZC3H15 (zinc finger CCCH-type containing 15)
- PCDH9 (protocadherin 9)
- ENO1 (enolase 1)
- NF1 (neurofibromin 1)
- ATXN2 (ataxin 2)
- ARID2 (AT-rich interaction domain 2)
- NFIA (nuclear factor I A)
- RPLP1 (ribosomal protein lateral stalk subunit P1)
- KHDRBS1 (KH RNA binding domain containing, signal transduction associated 1)
- NCAM2 (neural cell adhesion molecule 2)
- USP53 (ubiquitin specific peptidase 53)
- PTGES3 (prostaglandin E synthase 3)
- OLA1 (Obg like ATPase 1)
- COL5A2 (collagen type V alpha 2 chain)
- SYNCRIP (synaptotagmin binding cytoplasmic RNA interacting protein)
- ZNF217 (zinc finger protein 217)
- RPS19 (ribosomal protein S19)
- THRAP3 (thyroid hormone receptor associated protein 3)
- JMJD1C (jumonji domain containing 1C)
- RAB3GAP1 (RAB3 GTPase activating protein catalytic subunit 1)
- CHCHD3 (coiled-coil-helix-coiled-coil-helix domain containing 3)
- PRPF40A (pre-mRNA processing factor 40A)
- ANXA1 (annexin A1)
- MAP4K4 (mitogen-activated protein kinase kinase kinase kinase 4)
- BIRC6 (baculoviral IAP repeat containing 6)
- WSB1 (WD repeat and SOCS box containing 1)
- CLIC4 (CLIC family member 4)
- RAB10 (RAB10, member RAS oncogene family)
- ERO1A (endoplasmic reticulum oxidoreductase 1 alpha)
- ALDH1A1 (aldehyde dehydrogenase 1 family member A1)
- HNRNPA1 (heterogeneous nuclear ribonucleoprotein A1)
- HNRNPU (heterogeneous nuclear ribonucleoprotein U)
- TNPO3 (transportin 3)
- TMBIM6 (transmembrane BAX inhibitor motif containing 6)
- HMGB2 (high mobility group box 2)
- FOXP2 (forkhead box P2)
- YES1 (YES proto-oncogene 1, Src family tyrosine kinase)
- UBE2H (ubiquitin conjugating enzyme E2 H)
- ANKRD33B (ankyrin repeat domain 33B)
- WNK1 (WNK lysine deficient protein kinase 1)
- MTF2 (metal response element binding transcription factor 2)
- NAP1L1 (nucleosome assembly protein 1 like 1)
- HDAC9 (histone deacetylase 9)
- MARCHF6 (membrane associated ring-CH-type finger 6)
- MAST2 (microtubule associated serine/threonine kinase 2)
- RAB30 (RAB30, member RAS oncogene family)
- HMGA2 (high mobility group AT-hook 2)
- CHD1 (chromodomain helicase DNA binding protein 1)
- LRRC4C (leucine rich repeat containing 4C)
- RPS8 (ribosomal protein S8)
- CCT5 (chaperonin containing TCP1 subunit 5)
- PTBP2 (polypyrimidine tract binding protein 2)
- XPO1 (exportin 1)
- HSP90B1 (heat shock protein 90 beta family member 1)
- HS3ST5 (heparan sulfate-glucosamine 3-sulfotransferase 5)
- TRIO (trio Rho guanine nucleotide exchange factor)
- GNB1 (G protein subunit beta 1)
- CCT6A (chaperonin containing TCP1 subunit 6A)
- SENP6 (SUMO specific peptidase 6)
- CALU (calumenin)
- NR2F2 (nuclear receptor subfamily 2 group F member 2)
- ACSL3 (acyl-CoA synthetase long chain family member 3)
- SREK1 (splicing regulatory glutamic acid and lysine rich protein 1)
- PICALM (phosphatidylinositol binding clathrin assembly protein)

Gene list: Budesonide_NCI-H661
Budesonide perturbation in NCI-H661 cell line (Tahoe Therapeutics)
